Perturbed factor: MYB (DataSet_01_44)
Species: Homo sapiens
Database: KnockTF
Method: differential expression after knockdown or knockout of a transcription factor or cofactor; direction is not given

Most changed genes, in the source's order (500):
NLGN1 HBB HBD RAG2 RGS13 PRG2 HBZ PRG4 SKA1 APOBEC3B RYR1 OR11A1 MATN3 LY6H GDF10 CCDC88C HSD3B1 GPR87 TCF21 BBOX1 USH2A DGKB KLRC4 NR3C2 RNASE1
GPC5 E2F2 SUV39H2 NHERF2 TSPAN12 OVOL1 NRAP LSR AHDC1 RAB3GAP2 HBE1 RPE65 MYBL1 NECTIN3 TCP11 PVRIG CALCB GAS2 ULK4 H3-4 ANGPTL3 CHML MBL2 PLSCR4 CHAF1B
PSG7 NCAPH GPR6 SIX6 KIFC1 SLC9A7 IL33 SPTA1 EPHX3 PIK3C2G CDK5R2 APOB GRB7 RASSF8 DTL SLC26A4 ZNF391 ZNF571 RYR3 CEACAM8 GALNT12 SLC30A4 NTN1 TMEM47 CTAGE11P
PRORP ESM1 KCNH2 BTBD18 PRDM9 ARC THSD4 KHDC1L RRM2 FAT4 VHL PDE12 LATS1 KCNE5 DLG2 PTPN14 SOX18 SLC17A6 SLC22A1 TYMS PSG5 CLDN8 AOC2 MACF1 HAS2
HYAL3 APOL1 USP29 LY6G6E ASPM PCDHGA8 HTR2B EDA2R RNF32 GUCY1A1 KNL1 KRT14 NES TNNC2 FZD3 MMP20 BIRC5 VGLL3 LRRC2 MAP2 TPTE KEL FCN3 GRIN2B NMU
PROM1 ADGRG6 TNN TRPM4 RHAG GCNT2 APOH ARG1 KDR CENPA NOX4 ABCC2 LAMB1 PHYHIP PTK7 CDH4 MEGF6 ECM2 TCIM DOC2A CHRM3 CDK1 RGS20 KCNQ4 POU1F1
ADCY8 DPEP2 PDK4 ESRRG E2F8 SMYD5 TOP2A REPS2 CRISP3 GRAMD1C PCLAF MEOX2 B3GALT2 CAMK2N1 KCNN2 DENND5B DGCR6L CSDC2 FBXW4P1 WT1 SHC2 MCM10 SEMA3E ITGA1 TMC5
CD96 SLCO1B1 CNN3 P2RX5 ANKRD34C HYAL4 WDR25 ABCA6 GREM2 PKD1L1-AS1 SERPINB4 ANK1 ZNF667 TMEM106C ARSJ CDC20 CCDC70 ALDH8A1 DLX6 CHIT1 DLGAP5 TPPP HSD3B2 PRG3 HOXC11
MAD2L1 MACROD1 CYP4F8 MS4A5 SYNPO2L TPST1 RAB27B KLHL4 HSD17B6 HAPLN2 CDKN2A-AS1 NOL4 AGBL3 OR2F1 GABRA2 TAAR3P BTF3P11 NPTX2 GFI1B HTR2C KCNJ3 RAPGEF1 ZAP70 PCDHA5 SLC17A4
HIGD1B HPCA KRT6A SNTA1 KCNMB2 CD40LG TRAF2 SIK1 EPS8L3 NRXN2 MPO HJURP IRS4 CACNG1 KL VIP GNAZ PLCB4 DRD4 DRD1 SPARCL1 SELENOP CACNA2D1 ZNF154 CHRNA9
VNN3P ADRB3 LOC1720 SYNE2 GINS2 LYZL6 TYR PRR16 SPC25 HMMR RAB25 DBNDD1 FAM76A GALNT14 PBK CX3CR1 CYP24A1 TNFSF11 SLC7A4 MMP17 SP1 NCAPG GCGR CAND2 KIF14
PRPH2 PRR7 FHL2 GFAP GPR25 EHF CEP295 PPY DNAH17 NKX2-5 CCNE2 MCM2 KRT12 HDHD3 CCNA2 LHPP FAM169A PALMD NDC80 SCN9A CACNA2D3 CLXN COL16A1 PCK1 ZNF862
FGFR4 TPX2 ELAVL2 SERGEF VIL1 CHGA LRP1B COL4A5 GPR171 IMPG1 BRIP1 TRIM15 BUB1B ADGRV1 PTPRT MST1 MYH15 FANCE TFDP3 MAGI2 PARP3 EPHX1 MAOB KLRB1 IFI27
PRKACG MYEF2 SLC5A7 NSUN7 NEK2 NDOR1 F2RL3 KIF18A OSBP2 MMP13 DLEU2L ADH1C RIC3 ADGRL4 CNGA3 DISC1 SLC26A3 UGT2B4 ELANE COL11A1 CRYAA NOX5 RBFOX1 ENTPD3 CENPM
ITPKA SLC9A2 LUM LYPD1 CCDC28B C3orf36 CAV3 UBE2C DLK1 CDH3 KREMEN2 KIR3DL3 PTH2R CCDC81 IL26 LENEP ZPBP SOSTDC1 CCL20 RHBDL1 GCG UPB1 SNAI1 GRIA1 SLC12A1
APCS KLK7 PCSK1 MYH7 CSRP2 LRRC31 CDR2L USP2 ATP6V1B1 DHX58 HCG26 COLQ SFRP4 RAB9BP1 RRAD SSTR2 TAC1 MMRN2 PON3 HBBP1 ST8SIA1 CACNG2 ADRA1D TYRO3 ZFHX4
RAD54L GABRB2 MSMB CDC45 AHSP LYVE1 UBASH3A SERPIND1 DDR2 TP53AIP1 PLS1 GALR2 PPP1R1A WEE1 CYP2F1 CEP55 SPICE1 IKZF3 ADAMTS1 SLC17A3 CASS4 ERI3 FAM13C APOA2 AZGP1
JAM3 RUSC2 FAR2 CHEK1 TTK EHMT1 MGAT4C OIP5 STUM LY6G6C IRS1 EYA4 MYH10 FUT9 PSG3 SLC44A4 ALDH1A3 ACTL7B BEND5 H2AC8 KALRN AMOT SYP CHRD TG
AURKB ARHGDIG CSH1 MCM7 MS4A3 PAK6 FN1 GABRB1 PRPS1L1 VENTX TMEM209 CLDN14 RNF19A FGF20 NOS3 ADAM18 TEX13B NR1H4 ZNF135 MMRN1 CAPN9 PRDM5 KRT16 FHOD3 SCNN1B
CDCA8 OSR2 PLXNB3 PDZRN3 POU6F2 SELE SLPI EXTL1 MEP1A THAP9 CENPF CLDN11 LMNB1 RECQL4 LRRC61 GAPDHS INSM1 DKK2 YBX2 SIGLEC15 IL25 KLF1 FARP2 MMP24 DHRS2
